Set: BTK_mutant_1_GDS1346
Species: Homo sapiens
Database: Harmonizome dataset GEO Signatures of Differentially Expressed Genes for Kinase Perturbations
Study: GDS1346
Link: http://www.ncbi.nlm.nih.gov/geo/query/acc.cgi?acc=GDS1346
Set type: kinase perturbation
Association: gene-kinase associations by differential expression of gene following perturbation of kinase
Measurement: gene expression by microarray

Increased expression (300):
OPN1LW, TGM2, MFAP2, XPR1, UBQLN2, COMT, RMND5A, HOXD3, YIPF5, HIVEP1, SSX2IP, LYPD8, SH3BGRL2, SLC25A3, GSTM5, C8G, RLIM, NAA80, ANKRD49, ANXA4, PRKCD, CDK9, INTS11, MMP8, MED1,
LBR, NDUFA9, SKAP2, DHH, MCAM, MICOS10, PCSK4, BROX, COPS8, RAB5C, PDK1, SEPTIN9, SLC17A1, STXBP2, GDF15, DPF3, POMGNT1, SLC12A7, SLC1A2, PPOX, ST3GAL5, VPS26C, IFNGR1, INO80E, MBTPS1,
PDAP1, KLF13, KLF12, TSC2, PITX3, ZSWIM7, SLC1A5, PER2, WBP1L, LONP1, COL5A1, RAP2B, SEC14L1, TLX2, PLA2G7, GRPEL2, MSL2, CSNK2A2, PADI1, ITM2C, FAAP20, SERPINF2, IDH2, ADGRE5, ACVRL1,
TBXAS1, KCNH1, C2, UBXN1, COL1A2, CYBC1, P2RY2, C9orf40, MEF2D, AKT1, ACADM, XCR1, PARK7, CMTR1, VLDLR, SLC8A1, DHX15, UBA7, RAB9A, CA5A, NTN1, RSAD2, CACHD1, GNG12, ITGB4,
IRF8, RXYLT1, ZNF706, SUMO3, PKP4, NKAIN1, FAM110A, TIMM23, SRP68, SPATA6, GPR50, DPCD, SIT1, PARP8, MAP1LC3A, MBP, ABCC3, CMIP, DDX27, S100A13, LAMA1, USP12, LAPTM4B, CDR2, SMAD1,
THUMPD1, STX7, ESS2, SERPINB6, SLC35E1, PSMD5, RAB3IL1, IGFBP7, ACADS, SPTSSA, FZD3, ENTREP3, TMEM37, LEFTY1, PJA1, RCN3, EI24, PRNP, HFE, LGALS4, NCF2, MCUR1, IVD, GP5, YME1L1,
VPREB1, AVP, APBB1IP, KHDRBS1, BASP1, PIH1D1, KCNS2, JMJD6, GTF2E2, TUBB6, FABP4, ATAD1, OSER1, TNNC1, CCDC28B, FIBP, FHDC1, MATN2, YWHAB, NMB, HMGB4, CNN3, FXYD3, NDUFA10, SLC66A3,
BKGD, GATM, NR2F6, POLR1D, DCN, SLC22A23, IFNA4, DRC1, GLIPR2, NPDC1, GNAI1, IPO11, SMC3, CMTM7, SURF6, WNK2, KYAT3, FLOT1, ALOX15B, TIMCC, ERCC1, RABEP1, MYL2, TCF12, ECT2,
MTCH1, CYP3A7, COX7A2, DDX50, SMIM7, CD93, TFAP2B, KMT5A, PTPRO, PEPD, SOCS2, NRTN, NDFIP1, PRKAB1, IDH1, CTSA, LRATD1, TXK, ZNF467, ITK, NECAP1, ALDH1A2, LIFR, HP1BP3, CANT1,
ITM2B, CYP21A2, DMTF1, UGP2, TMEM59, SEMA4F, PIP4K2C, CBFA2T3, MRC2, DCUN1D5, BDNF, PEX11B, DDA1, PIGQ, LLGL1, ASCL1, CLRN3, IL12RB2, WAC, ST8SIA5, ADAMDEC1, CGA, SRSF2, MCFD2, ITGB7,
FARS2, APC, IGF1R, PTPN5, CHRNA1, MFGE8, SPRED2, WDR13, DAPK2, EIF4EBP1, AP1M1, ANXA5, NELFA, FCER1G, SPTLC1, TSHB, RASA4, UTP20, NMT1, BCAS3, BRD7, GNL2, SSTR1, G3BP1, KIF2A,
PPA2, SBF2, USP2, ZNF598, ASGR1, CCNC, CORO1C, SNX17, DCTN3, PLGRKT, ILRUN, TMX1, ADRB1, SHF, TBC1D23, SLC35H1, PITHD1, TEX261, SLC2A8, H2BC17, GNA15, PTPRC, HAL, COL19A1, ZFHX4

Decreased expression (300):
EXT2, TPST1, LSM4, BTF3L4, LSM1, BTD, DNTTIP2, PAFAH1B2, SPAG7, CDC45, MGAT1, TAPBP, AURKAIP1, CAB39L, GIMAP4, GCSH, ARPC4, PYCR2, AKT2, TNFRSF4, FOXD1, EEIG1, TFDP1, CD38, TRIM11,
COP1, IFI30, RGCC, ANTXR2, C9orf78, EGF, MLLT10, CCT7, MCOLN2, PPIB, POLD4, TAF6, DHRS3, LMO7, LAMTOR1, ARNT2, PIP5K1A, DHX16, GTF2A1, EGFL8, KIF4A, ADRM1, RECQL5, CYTH2, GPALPP1,
CRMP1, IMPDH2, OSTC, GGCT, FABP1, CDCA8, CIAO2A, BDKRB2, SLC7A11, NVL, DBI, MAD2L1, ZNF639, MCM4, ADH5, AAAS, COMMD2, RAD50, PPP2R1A, TOP3B, AQR, SRI, SARS2, CBX1, PDIA6,
GALNT11, CDC20, ANAPC13, CACNA1E, USP34, DCTN1, ENTPD4, PSMD3, GRPR, MARS1, LYSMD2, AKAP1, NDUFV3, LYPLA1, RUNDC3A, HIVEP2, DBNL, RASAL1, IL11, F2RL2, PDLIM7, FBXW7, SLC25A5, TM2D3, STARD10,
ODF2L, SRPK3, CXXC1, PTPN14, IRF2BP1, UBE2R2, ATP1A1, SLU7, SERPINB1, SULT1C3, TSPAN3, PTPN6, TCF4, SND1, CASP3, RPUSD4, XTBD1, UBA5, IKZF4, FEN1, ANGEL2, DDB1, C9orf72, YPEL3, HPS1,
MRPL42, EMC3, MED27, REXO2, PACRGL, RNF181, ST3GAL6, MXD4, TEN1, COASY, SLC25A36, CD22, GFER, PGAM1, NFATC3, LTA4H, PRM3, TIMM17B, IFT20, CDK16, MAPK12, ARL6IP4, HELLS, NSMCE3, NR0B2,
GNS, B3GAT3, MLLT1, PXMP2, B4GALT3, MRPL49, KDELR2, STRADA, NLRX1, MYH7, DNAJC9, BCAP31, SESN1, NIN, MEF2C, ATP5F1D, DAXX, RORA, NDE1, GLRX3, HADHB, CNIH1, RNASEH2B, SOWAHC, NMD3,
UGDH, PPP1R7, PTPN13, NOTCH4, UBR4, YIPF4, MDP1, CDK2, MYO1E, HACD3, UFD1, SNX2, SMAGP, REXO1, SERPINA1, NPM1, IARS1, SAP30L, MTF2, GTF2F1, SNX1, USP25, PRELID3B, METTL1, ADD1,
RTTN, SMARCD2, MRPL43, E2F8, RBCK1, CAMK4, EIF2S1, BTF3, NUP93, CDS2, FCHO1, PNMT, CSDE1, UNC119B, PHTF2, CDH9, MRFAP1, SLC25A44, TBL1XR1, C5orf34, ZC3H3, ZFR, SEPTIN11, MRPL34, ATP7A,
PPP1R3C, SLMAP, RPL21, FAM13B, PDCD2, PHF1, HINT2, GTPBP2, G6PC3, BCL2, LY6E, RENBP, MMP14, TRAF3IP2, CD2BP2, ZBTB48, HSPB2, MROH1, MAP1B, MTIF2, FKBP7, PIGS, ARIH1, MOB2, LRP5,
TRAPPC1, METTL17, DCTN5, GGPS1, UBLCP1, TMPO, BCL6, ADPRM, CDK2AP1, CTDSP2, HIP1R, PIK3CA, CDC23, PTS, NEO1, NT5DC3, DHRSX, LYL1, BIN1, CALB2, PDE7A, SDHAF1, NFYC, ATP1B2, SMTN,
PER3, PPA1, UBE2D2, DDX18, DGKA, MTCH2, METTL18, EXOC7, NEK7, MAN1A1, CCR1, ADCY7, GIMAP1, DFFA, TMEM214, CUL3, PTPRCAP, POU6F1, ALDH2, PTPRA, AOC1, ARAF, GANAB, WNT10A, SLC25A19
